# Mouse brain 8 weeks vs 104 weeks GSE20411 aging:311

Organism: Mus musculus
Source: Enrichr library Aging Perturbations from GEO
Set type: genes differentially expressed between older and younger samples
Resource: http://www.ncbi.nlm.nih.gov/geo/

Up-regulated or higher (192):
Srebf1, Gpx4, Tyrobp, Il33, Got1, Rpl12, Ppia, Rpl19, Rps21, Mt1, C4b, Gabarapl1, Gstm1, Rpl13a, Gm12508, Rps18-ps6, Tmsb4x, Rps15, Gm12191, Cspg5, Pdcd5, S100a8, C1qb, Rpl9, Naca,
Eif3f, Apoe, Bex2, Rps27a, Clu, Gpi1, Chchd10, Scn1b, Rpl27, Myo18a, Rps17, Ppp2r1a, Ifi27, Csnk2b, Itm2c, Rpsa, Rpl37rt, Hba-a2, Rhob, Rpl37a, Aplp1, Mpeg1, C1qc, Eef1a1, S100b,
Cpne6, Rpl4, Vamp1, Rps24, Wbp2, Rpl23a, Serpina3n, Rpl10a, Rps10, Ncdn, Rps14, Rps7, Rpl36, Uba52, Rps27rt, Rpl7a, Actr2, Mt3, Rpl21, Rps19, Thy1, B2m, Ndufb9, Rap1gap, Selenom,
Rpl3, Fth1, Rps29, Rps2, Tecr, Rpl35, Nckap1, Ctsd, Pcsk1n, Gapdh, Prnp, Rps6-ps4, Nsfl1c, Rps23, Rpl26, Rps18, Rps12, Trf, Camk2n2, Etnppl, LOC100503055, Rpl24, Tle5, Rpl15, Rpl28,
Atp5f1a, Cst3, Smim48, Pla2g7, Gm5805, Hbb-b1, Gnb2, Rps3a1, Ptgds, LOC100044627, Ndufs7, Pisd-ps1, Rpl8, Apod, Itih3, Rpl14, Gm8225, Rasgrf1, Lyz1, Sparc, Pisd-ps3, Ttr, Rpl10, Plekhb1, Fau,
Rpl32, Rpl39, Cyc1, Gm11702, Pabpc1, Avp, Rpl18a, Srsf5, Ftl1, Rps28, Rpl13, Rpl23, Rpl18, Lyz2, Tcl1b3, Rpl31-ps17, Mapk3, Camta2, GM19550, Gas5, Eef1a2, LOC100048552, Bex3, Rplp1, Actb,
Tuba1b, Gm16374, Pcbp1, Wipf3, Gfap, LOC630855, Neat1, Ubb-ps, Rps5, Rps8, Atp6v0e2, Cox5b, Gm10709, Aldoc, Mtch1, Cox4i1, Rpl41, Rps25, Rpl35a, Rpl27a, Ftl2-ps, Rpl31-ps12, Caly, Dnm1, Vps28,
Hexb, Ctss, Mt2, Tmem147, Gstp1, Rpl38, C1qa, Rps11, Ldhb, Gm10335, Pcdhga10, Rnaset2b, Cox6a1, Fxyd1, Vcp, Rps16-ps2, Rpl6

Down-regulated or lower (408):
Sbk1, Ccl27al, 2900054C01Rik, Pdp1, Zc2hc1a, Nptn, Lgalsl, Frrs1l, Cdh11, Elmod1, Ctnnb1, Tubb4a, Nrsn1, Zranb2, Eps15, Trappc8, Slc2a13, Pls3, Ube2g1, Zdhhc14, Shroom2, Cdk5r1, Picalm, Oip5os1, Rims1,
Tmem128, Bhlhe22, Ppm1e, Nr2f1, Shisa4, 3110073H01Rik, Mlf2, Prickle2, Vps35, Hacd3, Ldha, Cntn1, Myadm, Oaz1, Sucla2, Tmed9, Abi2, Ptn, Adgrl1, Astn1, Tma7, Plp1, BC094435, Cstf2t, Fut9,
Uba2, Usp33, Cdc50a, LOC100504949, Atl1, Aldh1a1, Nlk, Cycs, Wasf1, Gria4, Dennd11, Septin7, Cnp, Lynx1, Sumo1, Nop10, Gm6402, Slc25a46, Tspan2, Adnp, Stx7, Ca8, Ivns1abp, Cldn11, LOC100505062,
Fabp7, Oxct1, Sptan1, Homer1, Dbi, Rgs8, Elovl5, Tmem50b, Atp2b1, Retreg2, Ypel2, Nefh, Vxn, Atp6v0c, Fnbp1l, Lrp11, Cpeb4, Gabra1, Dhx15, Arxes1, Synpr, Pgrmc1, Marcks, Rtl8a, Dazap2,
Atp6v1a, Mff, Dusp6, Sec62, Zic1, AI593442, Trp53inp2, Enpp2, Pip4p2, Snx3, Osbpl1a, Serpinb6e, Ppp1cb, Sv2b, Uchl1, Tdg, Trim32, Rgs17, Taf13, C030034E14Rik, Cadps2, Fgf13, Akirin1, Pnma8a, Ywhae,
Secisbp2l, Nae1, Tbca, Grm4, Marcksl1, Ppp2ca, Mast3, Sncb, Rtn1, Cdc42, Gm13430, B3galnt1, Cadm2, Klhl2, Actn4, Skil, Eif2s3x, Lmtk2, Atp5mk, Slc4a10, Mrpl20, Rbfox1, Cdh2, Slc35e2, Mef2c,
Btbd10, Capza2, Hnrnpk, Jph4, Sh3bgrl, Dnajb9, Slc24a3, Sirt2, Gm13363, Bnip3, Ptp4a1, Snrnp27, Gabra6, Sgtb, Rpl17-ps10, 9630010G10Rik, LOC100503721, Cdk17, Snhg11, Dner, Mcf2l, Usp45, Stx1a, Sparcl1, Rgs4,
Atp5me, Hspd1, Stmn3, Ywhaq, Magee1, Mat2b, BC052688, Epc2, Arc, Itgb8, Pcdh8, Golga7, Bud31, Nfkbia, Cltc, Egr1, Agpat4, Dmac1, Coxfa4, Smim15, Uqcrb, Eif4g2, Srp19, Negr1, Gria2,
Rap1a, Plppr4, Cd200, Sh3gl2, Prps1, B230219D22Rik, Uqcrfs1, Ptprz1, GM19420, Serinc1, Gm4596, Nell2, C78339, Kbtbd2, Dnaja1, Celf5, Larp4b, Sorl1, Cck, Hnrnpa3, Necap1, Lamp5, Scn2b, Hpf1, Sphkap,
Rap2a, Acat2, Vdac3, Ccp110, BC005537, Glrb, Lonrf1, Ppp3ca, Lrrc8b, Mir124a-1hg, Zbtb18, Atp6ap1, Rnf145, Gabbr1, Morf4l1-ps1, Ankrd46, Ankrd50, Kcna1, Fat1, Gja1, Ndufb11, Atp5pb, B230337E12Rik, Ddx3x, Ywhah,
Cct6a, Tspan13, Ube2e1, Cbx6, Paip2, Nudt11, Hnrnpa0, Cop1, Snca, Slco1c1, Ywhaz, Kcnk1, Trim9, Strn3, Gpr17, Txn1, Nr4a1, Stmn2, Ssr3, Hnrnph2, Ttll7, Nrn1, Egr3, Smim13, Fhl1,
Vsnl1, Cacnb4, Tspan3, 9630041G16Rik, Erh, GM3601, Ndufa13, Ndn, Atxn7l3b, Rap1gap2, Calr, Taf9-ps, Mat2a, Mettl9, Macroh2a1, Rab5a, Nkiras1, Ctnnd2, Mal, Matr3, Nefm, Ugt8a, Ralyl, RAB1, Hsp90aa1,
Snx16, Cacna2d3, Snhg6, Pltp, Kifap3, Qdpr, Arid1b, Rnf115, Dmxl2, Fat3, Pgm2l1, Rapgef2, Cacybp, Fa2h, Foxg1, Pik3cd, Plcxd2, Fbxl16, Atp5pf, Kctd12, Gpm6a, Gabrb2, Slc39a10, Enc1, Ttc9,
Cadm3, Atp5mj, Arln, Ap3s1, Atp2a2, Neurod1, Chgb, Hycc2, Slco1a4, Ccn3, Gm19579, Stum, Rab6a, Dek, Hspa4l, Mtmr6, Aldh5a1, Morf4l2, Fnta, Prmt8, Amph, Noct, Ywhab, Vbp1, GM20253,
Penk, Gda, Cyb5a, Mllt11, Igip, Olfm3, Atp1a1, D430019H16Rik, Syt11, Ran, Fez1, Mapk10, Scg3, 2610002J23Rik, Phyhipl, Hsph1, Itm2a, Ca10, Atp6ap2, Arxes2, Wdr7, G3bp2, B830032F12, Hdgf, Nbea,
Pcp4, Pfkm, Adcy1, Hmgcs1, Eid1, Lsamp, Cadps, Celf4, Hpcal4, Nrgn, Calb1, Iqschfp, Hspa5, Ina, Mmd, Hnrnpa2b1, Dennd5a, Ensa, Fos, Pfn2, Akap11, Kcnab1, Cbln1, Hacd1, Cbx3,
B230214O09Rik, Arpp19, Caln1, Mob4, Nrep, Timm44, Klf9, Gucy1b1

Study: GSE20411
